Gene set: Diphenhydramine_KATO III
Species: Homo sapiens
Database: Harmonizome dataset Tahoe Therapeutics Tahoe 100M Perturbation Atlas
Description: Diphenhydramine perturbation in KATO III cell line (Tahoe Therapeutics)
Set type: drug perturbation
Association: gene-drug perturbation associations by differential expression of gene following drug perturbation
Measurement: gene expression by RNA-seq

Increased expression (100):
- SPTBN1 (spectrin beta, non-erythrocytic 1)
- FTH1 (ferritin heavy chain 1)
- POTEF (POTE ankyrin domain family member F)
- CTNNB1 (catenin beta 1)
- H1-0 (H1.0 linker histone)
- DSPP (dentin sialophosphoprotein)
- GPRC5A (G protein-coupled receptor class C group 5 member A)
- MYOF (myoferlin)
- HSP90AA1 (heat shock protein 90 alpha family class A member 1)
- ANLN (anillin, actin binding protein)
- EZR (ezrin)
- HSP90AB1 (heat shock protein 90 alpha family class B member 1)
- HSP90B1 (heat shock protein 90 beta family member 1)
- MYH9 (myosin heavy chain 9)
- PCBP2 (poly(rC) binding protein 2)
- CEMIP (cell migration inducing hyaluronidase 1)
- HYOU1 (hypoxia up-regulated 1)
- KRT8 (keratin 8)
- EMP1 (epithelial membrane protein 1)
- CALR (calreticulin)
- APLP2 (amyloid beta precursor like protein 2)
- CLDN4 (claudin 4)
- CTNND1 (catenin delta 1)
- KRT18 (keratin 18)
- PDIA4 (protein disulfide isomerase family A member 4)
- CTNNA1 (catenin alpha 1)
- PDIA6 (protein disulfide isomerase family A member 6)
- TOP2A (DNA topoisomerase II alpha)
- FAT1 (FAT atypical cadherin 1)
- TJP1 (tight junction protein 1)
- MACC1 (MET transcriptional regulator MACC1)
- FLNB (filamin B)
- ANXA11 (annexin A11)
- PDIA3 (protein disulfide isomerase family A member 3)
- MACF1 (microtubule actin crosslinking factor 1)
- MAL2 (mal, T cell differentiation protein 2)
- KDM6A (lysine demethylase 6A)
- USP9X (ubiquitin specific peptidase 9 X-linked)
- TRAK1 (trafficking kinesin protein 1)
- ANXA2 (annexin A2)
- ECT2 (epithelial cell transforming 2)
- CAPN8 (calpain 8)
- STK24 (serine/threonine kinase 24)
- FNDC3B (fibronectin type III domain containing 3B)
- TNFRSF10B (TNF receptor superfamily member 10b)
- PLS1 (plastin 1)
- KRT19 (keratin 19)
- ITGA6 (integrin subunit alpha 6)
- AHR (aryl hydrocarbon receptor)
- LIMA1 (LIM domain and actin binding 1)
- TRIM2 (tripartite motif containing 2)
- MKI67 (marker of proliferation Ki-67)
- PLEC (plectin)
- CEMIP2 (cell migration inducing hyaluronidase 2)
- PPP1R15A (protein phosphatase 1 regulatory subunit 15A)
- SH3RF1 (SH3 domain containing ring finger 1)
- TMSB4X (thymosin beta 4 X-linked)
- LCOR (ligand dependent nuclear receptor corepressor)
- SPTAN1 (spectrin alpha, non-erythrocytic 1)
- C6orf132 (chromosome 6 open reading frame 132)
- EIF4G2 (eukaryotic translation initiation factor 4 gamma 2)
- YWHAZ (tyrosine 3-monooxygenase/tryptophan 5-monooxygenase activation protein zeta)
- ST14 (ST14 transmembrane serine protease matriptase)
- ARHGAP42 (Rho GTPase activating protein 42)
- CCNL1 (cyclin L1)
- SHROOM3 (shroom family member 3)
- ACTN4 (actinin alpha 4)
- BRD2 (bromodomain containing 2)
- HUWE1 (HECT, UBA and WWE domain containing E3 ubiquitin protein ligase 1)
- TMF1 (TATA element modulatory factor 1)
- KRT17 (keratin 17)
- PICALM (phosphatidylinositol binding clathrin assembly protein)
- JUP (junction plakoglobin)
- PRELID2 (PRELI domain containing 2)
- RBM39 (RNA binding motif protein 39)
- LIPH (lipase H)
- PTBP3 (polypyrimidine tract binding protein 3)
- RB1CC1 (RB1 inducible coiled-coil 1)
- KMT2C (lysine methyltransferase 2C)
- GARS1 (glycyl-tRNA synthetase 1)
- XPO1 (exportin 1)
- LYZ (lysozyme)
- TMBIM6 (transmembrane BAX inhibitor motif containing 6)
- BCLAF1 (BCL2 associated transcription factor 1)
- NCEH1 (neutral cholesterol ester hydrolase 1)
- TES (testin LIM domain protein)
- TRIM31 (tripartite motif containing 31)
- CASK (calcium/calmodulin dependent serine protein kinase)
- DSTN (destrin, actin depolymerizing factor)
- SNX9 (sorting nexin 9)
- FAM13A (family with sequence similarity 13 member A)
- DNAJC3 (DnaJ heat shock protein family (Hsp40) member C3)
- CALM2 (calmodulin 2)
- SMAD3 (SMAD family member 3)
- RAD21 (RAD21 cohesin complex component)
- CLIC1 (CLIC family member 1)
- ITGB1 (integrin subunit beta 1)
- AREG (amphiregulin)
- RNASE1 (ribonuclease A family member 1, pancreatic)
- SRRM2 (serine/arginine repetitive matrix 2)

Decreased expression (100):
NPSR1, MAML2, TPT1, FGFR2, CDK6, SCD, GAPDH, TMSB10, TRPS1, RPS6, TMEM123, AGAP1, BACE2, TMC5, FTL, ATF5, SLC38A1, PTMA, AGR2, ATP1B1, ZMYND8, MTHFD1L, LCN2, HLA-A, HLA-B,
AOPEP, WDR45B, RUNX1, EHBP1, SOX4, GMDS, RPL34, RPS25, FUS, RPL36A, GNB1, RPL38, IMMP2L, HLA-C, TRIM56, CUX1, RPL35A, ARHGAP6, EEPD1, TNIK, AUTS2, TAS2R14, KPNB1, NFIA, CCND1,
HLA-E, NDRG1, SULF2, EGLN3, ERO1A, LLGL2, TFRC, PGK1, PLCB4, NUFIP2, RPS16, EIF4A2, DENND1A, LOC112694756, ZCCHC7, EIF4G3, PARP14, DLC1, KHDRBS1, ZKSCAN1, ZFHX3, GNAQ, ITGB4, IER3, CMIP,
IARS1, KLHL29, PTPRG, GNAS, PCDH7, RPS24, LARP1, COBL, RPS29, RPLP1, IGF1R, GNPDA1, UGGT2, TAF15, HNRNPK, PTPRK, TMTC2, NUPR1, FMNL2, ACACA, TMEM181, IFI6, GPATCH8, RTN3, UBASH3B
